SGC0946 & I-BET MV4-11 (Nascent RNA) GSE81147
Homo sapiens, Enrichr library RNA-Seq Disease Gene and Drug Signatures from GEO

Study: GSE81147
Set type: genes differentially expressed between conditions of a GEO RNA-seq study
Resource: http://www.ncbi.nlm.nih.gov/geo/

Up-regulated or higher (498):
NBPF14 H4C15 CFD H2AC17 CTSB TRA2B RSRP1 RPS19 CRKL NONO H2AC11 POLE TEP1 UBR4 RPL10 HAUS3 SP3 H1-3 SETD1B PABIR1 H2AC13 NCKAP1L CLSPN BUB3 KLHL24
FUS ADI1 GSK3B ALAD PPP1R15B RSRC2 RPL11 CGGBP1 AHR NOTCH2NLA CCNG1 H2AC16 AC010970 MT1E POLG WDR26 GNAI3 HMGN2 RPL27A CBX5 MT2A DHX9 RPS12 H1-5 RPL36A
USP37 IQGAP1 MYL6 CD164 HADHA SDHA VCL HLA-C RRM2 ATAD2 RPL35A NOSIP RPS15 HERC2 JAK1 ESCO2 RPL32 ITPR2 RPL4 RPS28 COPS5 CLK1 DMTF1 RPL9P8 MOB1A
CREB1 CITED2 MAP3K1 TNRC6B CDC5L ANKRD13A SPAG9 FIGNL1 EIF4A2 H2AC7 RPS27 AP2M1 H3C4 H2BC18 H2BC13 PLXNA3 H2AC12 RBM5 ZNF557 HMGB2 CCNG2 SPTAN1 SRSF3 H2BC15 HECTD1
NEK9 RPL31 CPD BACH1 ARID4B UFD1 NCOA3 H4C11 NUSAP1 CDKN2AIP EIF3E SKP1 H3C11 RP1-34B20 EIF4EBP2 EXOC8 ATG2A PCNA RPL17 RABGGTB EEF1D RPL30 HEXIM1 IP6K2 HERC2P2
CYTH2 ACAA1 H2AC19 RP11-572P18 DDX5 ARGLU1 AP000769 RBM39 EIF5 HMGN1 CASP8AP2 SFPQ ZNF226 MPHOSPH8 SRSF6 RPL5 HNRNPH1 H1-4 CKAP2 HERC2P9 KAT6A AFF4 DNAJB1 CHMP1B ARRDC3
H4C8 CCNL2 PABPC1 JUN H2BC5 RPS4X RPL21 RPL37A TENT5C VEZF1 NBPF10 GLG1 MLXIP GOLGB1 LUZP1 SARAF ATP6V1B2 CLK2 CREBZF SOX4 AKAP17A RPL13 RPS3A TUBGCP6 FTL
FLNB H1-2 CCNL1 PSIP1 RALY MXD1 FGFR1 PARP4 RPS10 NEU1 HP1BP3 SOD2 B2M H2BC17 C15orf40 VAMP1 TPT1 RPL26 DHFR C6orf62 NUMA1 ZKSCAN1 RPL28 H2BC21 EEF1A1
ASAP1 GALNT10 HLA-E LRPAP1 WDR74 STK4 STAT2 STMN1 RALGAPA2 ZEB2 H3C10 TSPYL1 WAC ACAP2 H4C3 EEF1G ZFP36L2 KHDC4 MYO9B H2BC4 ASAH1 TENT5A PRPF38B EMC10 POLR2J3
H3C13 UBXN7 FAM53C VRK3 FRYL PCBP2 GIGYF2 LUC7L3 CHTOP STK38L PNISR PPP1R10 PHF20L1 KIF5B H2AC21 CD74 H3C12 MTRNR2L6 P3H1 RPS25 RPS23 NAP1L1 HLA-B SATB1 UBC
MADD RLF RPL8 RPL38 EID1 ANKRD13D POLR2A RPS6 SIK2 RPS4Y1 MT1X H3-3A POLR2D RAB11FIP1 H2BC9 RPS14 ATMIN TOR1AIP2 NABP1 LENG8 H3C2 GPS2 TAF9 BTG1 RPL15
RPLP0 PPM1L H1-0 PCSK7 CRYBG3 ATXN7L3B MCM3 RPS18 MTRNR2L4 H4C14 UNC119 OGA H3-3B ZCCHC2 RPSA MYLIP PSMD2 RPS2 TOB1 NBPF19 CALM1 OAZ1 CTDSP2 NOTCH2 APLP2
RPL36 YWHAZ BNIP3L HYCC1 KLC1 GLUL IL10RA H2AX CCNDBP1 FBXO33 DNMT1 ZNF445 MCL1 SDCBP RPL41 ARHGEF2 H4C4 RPLP1 PDLIM7 ATG12 KLF10 ATP5F1A INTS6 SRSF10 PSAP
DPF2 GPATCH2L REL RPL6 SLC30A1 BZW1 SUGP1 H4C2 TRIM28 KDM5A RTF1 RPAIN DDX39B RPL37 TTC14 WASHC4 CIRBP WDR6 CTR9 MTRNR2L8 ATOSA RPL3 CALR DYNLL2 H2BC8
RAP2B NBPF9 FAM91A1 SRSF5 ZC3H13 H4C13 RPL23 RPL12 LRCH4 UQCRB DNM2 RPS8 IER5 RPL14 NXF1 RPS24 PNRC1 H3C15 EIF4G2 HBP1 ZNF106 RPS27A EIF3L H2BP1 ZNF776
CHCHD7 PRKAR1A SAT1 CPEB4 RPL13A AKAP8L KDM3A FBXL3 ARIH1 RPL39 RPS20 PCYOX1 ETV3 H3C7 GTF3C1 LCOR RPS3 MRNIP NFKBIZ HSPA1B TMSB10 NOP53 RNF168 TOP2A PTBP1
SF3B1 H2AC18 DCXR OSBPL8 PITX1 SERTAD2 CLN5 OS9 HIF1AN BRD8 RPL7 SESN3 RPS17 RPL22 TIPARP BCL2L11 TAOK2 GATAD2B MAPK8IP3 H2BC11 RPL7A LAMP5 EEF2 KIDINS220 ZNF791
CEP350 ENSA UBR3 MKNK2 RYBP ARRDC4 FEM1B SNRNP70 NRBP1 KCNC3 H3C14 ATP11B PNPLA2 ARPC5 ING1 RPS11 TPM3 WSB1 H1-10 VCPIP1 H4C5 VPS39 H2AC6 H2AC14 DYNC1LI2
TUBB4B H3C8 ACTG1 SLC25A3 PDP1 IFRD1 EPM2AIP1 HERC1 VCP ZNF646 ARL6IP1 TPR H2BC7 H2AC20 PIK3R1 SIRT2 RPL19 UBB SUPT6H UBA52 H2AC8 H2BC14 ENY2 PNRC2 HECTD4
RPS15A SERINC1 RPL18 IMPDH2 DLST H3C3 BAHCC1 GBF1 SRRM2 DUSP6 LASP1 NRIP1 ZNF740 ZNF431 RPL35 ACIN1 PKM ITPRID2 RPL34 ORC6 TET2 TONSL BRD2

Down-regulated or lower (498):
APOC2, DUSP7, SSRP1, HCFC1, PTK2B, AKAP8, YWHAE, APEX1, PRMT1, CYTH4, SIRPA, LST1, SATB2, AGO2, HK2, SERBP1, ANP32B, RAB8A, ARPC2, RAI1, ZMYND8, NME1, RASA3, FOSL2, HNRNPR,
RAC2, CD180, MDM4, MEF2D, ANKRD30BL, ENG, ACACA, AHNAK, IL17RA, ACTR3, MIDEAS, BAZ2B, USP22, EIF3M, TOP2B, MICAL1, IARS1, CNBP, MCMBP, SELPLG, DHCR24, PRKDC, HNRNPF, MT-CYB, TFRC,
ITGAL, DAZAP2, HDGF, RAD23A, PTPN6, NOLC1, GAB2, FDFT1, RUNX1, LRP8, MYADM, FARSA, FLNA, RCC2, SEC63, RXRA, KIF21B, ZBTB33, MBP, PHGDH, DOK3, ABR, RAB27A, PES1, OGT,
AKNA, GPATCH4, P2RY2, PFN1, DDX21, ANKRD11, ZNF618, PPP6R1, LDHA, CBFA2T3, FLT3, PREB, PAN3, CCT5, HNRNPUL1, HMGA1, ASS1, PXK, PLD6, SLC1A5, SH3KBP1, USP7, CLUH, VASP, ACTB,
UBAP2L, STT3A, TNRC18, SPEN, BCL2, YBX1, CCR2, MIDN, EWSR1, HNRNPA3, PPP1R27, MT-CO2, SLC7A1, NCOR1, CNTRL, BBX, ADCY9, TMSB4X, GNL3, TARBP1, EPRS1, NUDT3, CD44, BLTP2, NSMAF,
LILRB4, WARS1, LARP1, PRPF8, DOCK8, BCOR, KPNB1, MYBBP1A, UHRF1, FOXJ3, DOCK10, RP11-231C14, RNF213, LARS1, C1QBP, ZNF217, UHRF2, KIAA0930, HDLBP, BEX1, BIN2, SFMBT2, XAF1, PARVG, HSP90B1,
ARID1A, SLC7A5, FNDC3B, ZNF121, SRGN, LAT2, IKZF1, FAM120A, MAFG, XBP1, CGAS, TSPOAP1, MT-ND4L, SHMT2, PA2G4, GARS1, PRTN3, PAG1, ALDH1L2, TCF3, ARHGDIB, MACROH2A1, LMO2, MYC, EMILIN2,
CLEC11A, ETV6, EIF4A1, TLN1, GRB2, ITPR1, FASN, TCOF1, CHD3, LAIR1, P2RY8, CENPF, FCER2, NME2, BHLHE40, PARP8, XPOT, HRH2, SYNE3, ADGRA2, FOS, MS4A6A, MYO1G, DLX1, EIF5A,
MKI67, IFITM2, TPM4, PLEK, MAK16, SRM, TRIM16, MT-ND3, SLC16A3, CARD9, FOSL1, GOLGA8N, LRRC8C, MAZ, TIFAB, PKD1, PLXND1, MTRNR2L12, PHLPP1, FADS2, IRF8, EIF3C, MOB3A, RASGRP2, INPP5D,
LDHB, ARHGDIA, FMNL1, CLIC1, PPAN, PAICS, CISH, ANP32E, HSPA5, CHAC1, FCGR1A, TARS1, ELF1, RPS6KA4, INSIG1, FERMT3, MTHFD2, B3GNT7, INHBA, DNAJC7, TSR1, PPRC1, DKC1, EMP3, TRPS1,
ANKRD28, APOL6, PTPN7, IRAK1, RNF44, HNRNPA1, SLC44A1, IGF2BP2, ATF5, MT-ND2, ARHGEF1, SPTLC2, SYNCRIP, PDIA6, AARS1, ITGB2, ZBTB7A, KMT2D, PIEZO1, ZNF516, RUNX2, NUCLEOLIN, KCTD15, PLEC, RREB1,
DDIT4, MSN, TOMM40, HCK, MT-ND6, TAGLN2, P2RX1, MAPKAPK3, UGCG, ZFR, IER2, DUSP3, STAT6, ADGRE5, MEF2C, DENND1B, ZYX, ZFP36, DPYSL2, MATR3, NPM1, UBR5, CCT8, LYST, EIF3B,
CELF2, PALM2AKAP2, RFLNB, SLC3A2, MT-CO1, EIF5B, SLC43A3, CPT1A, DOCK2, MT-CO3, ARID2, NLRP3, PKNOX2, PCM1, GRK2, GSPT1, EIF2S2, TNF, PTMA, SPI1, UBTF, DENND3, ACLY, MXI1, TKT,
CEBPG, P4HB, TOMM20, MYB, ACTR2, MT-ATP6, RARA, TNFRSF10B, PDE3B, TUBA1C, EIF3A, ADNP, GPR132, SURF4, MT-ND4, MYH9, ANKRD18DP, CTSG, KMT2A, NEK6, TBL1XR1, MTRNR2L1, MAT2A, GATAD2A, SMG1P1,
MID1IP1, TNFAIP3, SET, VDAC1, MARS1, SMARCA4, NPIPB5, EMB, ZNF267, MBNL1, DIAPH1, CNN2, SH3BP2, RCSD1, CSPG4, ESYT2, GPX1, VMP1, MED13L, UNC5C, MRC2, AZU1, XRCC5, MTHFD1L, EIF4EBP1,
LONP1, SREBF2, NUCB2, NPIPB3, CHSY1, SCD, HNRNPDL, PPIF, ST3GAL3, FRY, IRX3, MMP14, TCF23, EHBP1L1, LCP1, EVI2B, YARS1, VEGFA, PRSS57, ADGRL3, HSH2D, TMED10, SMIM3, RNH1, TFAP4,
ALDOA, NFIC, OCSTAMP, CCT6A, CSK, PUS1, PNN, ARHGAP45, HSP90AA1, PYGL, TEC, MDN1, HSPA8, KCNN4, MTDH, ANKLE1, RBM25, CLEC2D, ARHGAP4, PSAT1, AFF1, WDR43, HNRNPU, PUM3, CDKN1A,
MACF1, EIF4G3, EIF4G1, COLGALT1, GPT2, PTBP3, ZMIZ1, GPI, CACNA2D4, COMT, PHF10, ATF4, TAF1D, LMNB1, DAZAP1, RAN, TRIB3, BCL11A, EP400, IL1RAP, LDLR, ALOX12P2, NUP210, GAPDH, FAM78A,
KCNN2, VARS1, HSPA9, SYMPK, PLPPR3, FOXN3, HNRNPA2B1, SINHCAF, BIRC6, ENO1, ANP32A, CHST11, CDC42EP3, JUNB, DDX39A, KDM2B, PIK3AP1, NARS1, CDK6, SLTM, IRAK3, FOXP1, NRROS, GNB1, PRRC2C,
HNRNPD, JUND, SPN, ACTN1, BCAT1, TMPO, NSD2, ADD2, ILF3, HUWE1, TCERG1, TRPM2, MT-ND5, DOT1L, TASL, KBTBD11, AK2, CANX, EGR1, TTC28, CCPG1, HSPD1, FUT4
